# CPC004 HA1E 24H-pizotyline malate-10.0

Organism: Homo sapiens
Source: Enrichr library LINCS L1000 Chem Pert
Set type: genes differentially expressed after treatment with a drug or compound
Resource: https://clue.io/

Up-regulated or higher (53):
ABI2, ADH5, AKAP13, APIP, APOE, ARHGAP28, BATF, BNC2, CA12, CBFA2T2, CDH3, CDK13, CENPN, CHRDL1, COMMD4, DDR2, DLGAP4, DSG2, EDNRA, FAH, GMNN, GNB5, GOLGA2, GPER1, IGHM,
INVS, KIF17, KLHL26, KLHL9, MMP11, NAXD, NOTCH1, NQO2, OSGIN1, PGAM1, POU5F1P4, PPP1R14B, PPP2R5D, PRG4, PRLH, PRY, PTK2B, PTPRF, REEP4, SERPINB13, SIGLEC8, SMC1A, SNCA, SPICE1, SYDE1,
TRIM13, VIPAS39, ZNF148

Down-regulated or lower (38):
- ADRB3 (adrenoceptor beta 3)
- ARHGAP22 (Rho GTPase activating protein 22)
- FOSL1 (FOS like 1, AP-1 transcription factor subunit)
- EPB41L1 (erythrocyte membrane protein band 4.1 like 1)
- C19orf53 (chromosome 19 open reading frame 53)
- ZZEF1 (zinc finger ZZ-type and EF-hand domain containing 1)
- CLDN7 (claudin 7)
- CHL1 (cell adhesion molecule L1 like)
- XBP1 (X-box binding protein 1)
- EMC7 (ER membrane protein complex subunit 7)
- IARS2 (isoleucyl-tRNA synthetase 2, mitochondrial)
- ZSCAN16 (zinc finger and SCAN domain containing 16)
- TCP11L1 (t-complex 11 like 1)
- GUF1 (GTP binding elongation factor GUF1)
- ARID5B (AT-rich interaction domain 5B)
- CENPS (centromere protein S)
- CTBS (chitobiase)
- TRMT5 (tRNA methyltransferase 5)
- FLJ42627 (uncharacterized LOC645644)
- EDNRB (endothelin receptor type B)
- PVR (PVR cell adhesion molecule)
- ACRV1 (acrosomal vesicle protein 1)
- PCLAF (PCNA clamp associated factor)
- BFAR (bifunctional apoptosis regulator)
- NOLC1 (nucleolar and coiled-body phosphoprotein 1)
- ETF1 (eukaryotic translation termination factor 1)
- CEP85 (centrosomal protein 85)
- CCNC (cyclin C)
- ZSCAN12 (zinc finger and SCAN domain containing 12)
- DOCK6 (dedicator of cytokinesis 6)
- ITGB3BP (integrin subunit beta 3 binding protein)
- AP3D1 (adaptor related protein complex 3 subunit delta 1)
- ERAL1 (Era like 12S mitochondrial rRNA chaperone 1)
- ANXA11 (annexin A11)
- ASIC2 (acid sensing ion channel subunit 2)
- ASPH (aspartate beta-hydroxylase)
- SPDL1 (spindle apparatus coiled-coil protein 1)
- ZYX (zyxin)
